Organism: Mus musculus
Source: Enrichr library Gene Perturbations from GEO
Set type: genes differentially expressed after knockdown, knockout, mutation or overexpression of the named gene
Resource: http://www.ncbi.nlm.nih.gov/geo/

Up-regulated or higher (298):
2610524H06Rik, 3930401B19Rik, Aamp, Adam9, Aldh9a1, Angptl4, Anxa8, Ap2m1, Arf4, Arfgap3, Arhgdib, Arl6ip5, Armcx3, Arpc1b, Arpc3, Atox1, Atp5mc1, BC094435, Bcat1, Bud31, C3, Calr, Calu, Ccdc127, Ccl2,
Ccl9, Ccn5, Cd14, Cd68, Cdipt, Cdk2ap2, Chmp5, Clint1, Clptm1l, Cmas, Col1a2, Copa, Copb1, Copb2, Cope, Creld2, Ctsl, Cxcl12, Dad1, Ddost, Derl1, Dmkn, Dnajb11, Dnajb9, Dnajc3,
Dynll1, E430024C06RIK, Ebp, Edem2, Edem3, Eef1a1, Eef1b2, Eef1g, Efemp2, Eif2b4, Eif3b, Eif3d, Eif4a3, Eif5a, Eif6, Emb, Emc3, Emc7, Emilin1, Ereg, Erh, Ero1a, Erp29, Erp44, Esyt1,
Fam162a, Fam98a, Fau, Fbln2, Fkbp10, Fkbp2, Ftl1, Gabarap, Gabarapl2, Gapdh, Glrx, Gm16374, Gm5805, Gm6402, Gns, Golga7, Gorasp2, Gpr108, Gpr180, Gstm2, Gstp1, H2-M3, Hars1, Hax1, Hdlbp,
Herpud1, Hmox1, Hoxa1, Hp, Hsp90b1, Hspa5, Ier3, Ifrd1, Ik, Il6st, Isg20, Itm2c, Kars1, Kdelr3, Lcn2, Lgalsl, Lgmn, Lman1, Lman2, LOC100045848, LOC100505088, Lox, Lpin3, Lrg1, Lrrc59,
Ly6a, Magoh, Magt1, Man2a1, Manf, Mcfd2, Mia3, Mien1, Mmadhc, Mgat2, Mogs, Mrps12, Mrps18b, Mt1, Mt2, Nars1, Ndufa1, Nelfe, Nfxl1, Niban2, Nme1, Nme2, Nop10, Nucb1, Nucb2,
Nupr1, Oat, Odc1, Os9, Osbp, Osmr, Ostc, P3h4, P4hb, Pdia3, Pdia4, Pdia5, Pdia6, Pdpn, Pebp1, Pgk1, Phf5a, Pnp, Pold4, Polr2g, Ppib, Praf2, Prdx5, Prdx6, Preb,
Prg4, Prl2c2, Procr, Prps1, Prr13, Psenen, Psma5, Psmd14, Ptx3, Pvr, Rab5if, Rabac1, Rack1, Rarres2, Rars1, Rnf181, Rnf5, Rnh1, Rpl10, Rpl17-ps10, Rpl27a, Rpl31-ps12, Rpl31-ps17, Rpl34, Rpl36al,
Rpl38, Rpl4, Rpl7a, Rplp0, Rplp2, Rpn1, Rpn2, Rps15a, Rps21, Rps23, Rps25, Rps3, Rps3a1, Rps5, Rps6-ps4, Rrbp1, Rrm2, Rwdd4a, Sar1a, Saraf, Sdf2, Sdf2l1, Sec11a, Sec11c, Sec23b,
Sec24d, Sec61a1, Sec61b, Sec61g, Selenof, Selenok, Selenos, Serp1, Serpine1, Serpinh1, Sgk1, Spp1, Slc16a1, Slc30a5, Slc35b1, Slc38a10, Slc39a7, Slc3a2, Slpi, Smim14, Snap47, Snrpc, Snu13, Snw1, Snx17,
Snx3, Xdh, Spcs1, Spcs2, Spcs3, Sqstm1, Srm, Srp14, Srp19, Srp54a, Srp68, Srp9, Srpra, Srprb, Srsf5, Ssr1, Ssr2, Ssr3, Ssr4, Stt3a, Suclg1, Surf1, Surf4, Syvn1, Tbrg1,
Tceal8, Tceal9, Tfg, Timp1, Tm9sf3, Tmbim4, Tmed2, Tmed3, Tmed9, Tmem176b, Tmem208, Tsc22d1, Txndc17, Txndc5, Uba52, Uqcrh, Uso1, Vcp, Vkorc1, Wfs1, Yif1a, Yipf5, Zmpste24

Down-regulated or lower (302):
Rab9, Slc25a39, Echs1, Trp53inp2, Mgst1, Maoa, Mrpl12, Ndufa10, Atp5f1c, Vim, Calm2, Anxa1, Egln1, Emc2, G0s2, Phb2, Cat, Zfand5, Fbn1, Idh3b, Ptma, Ndrg1, Adipoq, Idh3a, Ppa1,
Acss2, Pnpla2, Aco2, Ech1, Hspa9, Fn1, Hcfc1r1, Col5a2, Pdcd5, Pdhb, Tuba1a, Tkt, Slc25a3, Vldlr, Aldh1a7, Sdha, Dag1, Grina, Cox4i1, Retn, Uqcrc1, Ppp1cc, Gsto1, Gpcpd1, Olfml2b,
Pcx, Sumo2, Hsp90ab1, Gm13430, Lias, Grb14, Reep6, Ndufab1, Etfb, Tpi1, Lpcat3, Egln3, Btg1, Plaat3, Uqcrc2, Esd, Hint1, Akr1b1, Sun2, Col15a1, Ubc, Mbnl1, Lum, Psma1, Ndufa6,
Jund, Ndufb4, Tmbim6, Aoc3, Vdac3, Hspe1, Cox6c, Slc25a5, Mlf2, Tomm20, Cox7a2, Hmgn3, Atp6v0c, Fdx1, Hspd1, Sh3bgrl, Fam117a, Dgat1, Ndufs2, Abca1, Ndufs7, Prxl2a, Dnajc15, Ap3s1, Pcolce,
Ctsa, Pank3, Ybx3, Cct5, Ndufb3, Ghr, Uqcrb, Ldhb, Ndufv1, Irs1, Adh5, Ndufs8, Marcks, Bckdhb, Vcl, Basp1, Adipor2, Mdh1, Mpc2, Syap1, Selenop, Itm2b, Rhob, Ppp2r5a, Bgn,
Rap1b, Cdh11, Tob1, Sptbn1, Rgs2, Mtx2, Unc119, Hibadh, Mdh2, Ywhab, Cald1, Aco1, H2bc4, Hmgn1, Sucla2, Dcn, Decr1, Hadh, Acat1, Col4a1, Cavin2, Cox5a, Cltc, Hsp90aa1, Echdc1,
Rheb, Acat2, Hmgcs1, Gpi1, Zbtb35, Postn, Vcan, Nptn, Hadha, Hmgn2-ps1, Ndufb5, Ran, GM20253, Gm10268, Cbx4, Map2k1, Dynlt3, Dlk1, Ccni, Ndufa13, Slc25a4, Sulf2, Cpe, Ndufa3, Me1,
Pdk4, Col4a5, Ndufb8, Rps10, Ndufv2, Rps24, Fnta, Ell2, Fabp5, Ndufb10, Matr3, Idh1, Capza2, Mmp14, Atp5pb, Apmap, Cdsn, Ppp1r3c, Fads1, Mmp2, H3f5, Ndufs5, Bnip3, Ndufc2, Acsl1,
Lamtor1, Dgat2, Rnd2, Gpd1, Park7, Acox1, Timp4, Lrrc58, Uqcrfs1, Mrpl45, Cebpa, Enpp2, Plin2, LOC100503721, Atp5pd, Fstl1, Cst3, Rbbp7, Gm13363, Cav1, Atp5f1b, Malat1, GM3601, H2bc13, Scp2,
Gpc4, Gm4076, Atp5me, Acadm, Gars1, Tmsb4x, Atp5f1d, Serpine2, Lonp1, Atp6v1a, Arpc2, Serpinf1, Higd1a, C1qbp, Col4a2, Ndufa9, Npm1, Hadhb, Ptn, Pigp, Vdac1, Mrps6, Eid1, Gas1, Sparcl1,
Acadvl, Taldo1, Paip2, Cyc1, Cep20, Dpt, Cox6b1, Cdkn2c, Picalm, F2r, Itga6, LOC100044627, Mmd, Selenbp1, Fasn, Gyg1, Snrpe, Zfp36l1, Pgrmc1, Arxes2, Psma4, Tpm4, Pfkl, Cfd, Ghitm,
Eif3f, Atp5po, Aspn, F3, Atp5f1a, Ccdc80, Etfa, Gpr15lg, Rtn4, Gm9790, Prkaca, Oxct1, Ndufb6, Stard7, Sdhb, Ndufs1, Eif4a2, Ndufb9, Cd36, Cidec, Psmb7, Dbi, Ywhae, Itpk1, AY036118,
Dynlrb1, Islr

Gene list: Xbp1 OE mouse GSE46178 sample 1437
Study: GSE46178
